# GSE57871 6 V 2 VORINOSTAT HUMAN

Organism: Homo sapiens
Source: Enrichr library RummaGEO DrugPerturbations 2025
Set type: genes differentially expressed after treatment with a drug or compound
Resource: https://rummageo.com/

Up-regulated or higher (1488):
KIF21B CFAP58 SIDT2 TTYH3 SMOX CHST11 ESYT1 GRB2 GFPT2 MARCHF10 PXMP2 RFPL4A UCP2 GALM KIAA0513 MXD1 PTPN13 TIAM2 SLC2A4 CAMSAP3 RANBP10 PDLIM1 SPIRE1 CHORDC1 TAOK3
LZTFL1 TMEM50B SPICE1 CRIPT ELL3 PGRMC2 PPP2R3A SLC25A42 TUBB4A TMEM92 MMP15 SAP30 MICA FHDC1 NPPC TNFRSF11A FRMD6 SEPTIN6 ZNF185 SLC30A3 SSTR5 IFT22 PLK3 IER2 C1orf226
PLCG2 BMF ATP6V0A1 DISP2 RHPN2 CFAP36 TMCO1 STAT2 CCDC85A NECAP1 MT2A DDX49 HECA SLU7 BCL9 FRMPD3 VAT1L DNASE2 ARL15 GCH1 CTIF FOXO1 TDRD7 ATP2C2 HABP4
DPF1 ANKRD46 ATP6V1D HAPLN3 CKS2 STK24 RALB PLK2 CNNM2 STMN2 ANGPTL4 FANK1 STRIP2 OSTF1 NUDT19 CEP70 OLFML2A FKBP1B SNPH GNAI2 BMAL1 NEBL NEDD9 NFIL3 VWA5A
CALU GPD1L TEX2 IFT20 UACA GSTM2 RUNDC3B ZNF567 NUDT6 NRXN2 VPS26A CAVIN1 SNX2 EPHX1 GCHFR CSPG4 RAPH1 VWA1 DNAJB5 SREBF1 ASPHD2 TRAPPC11 THEMIS2 SGPP1 TSFM
IL10RA ZNF225 DHRS2 MAP3K9 CD40 GTF2E2 INSIG2 AGPAT4 HOXA1 RPS6KA2 IFFO2 BIRC3 EIF4A3 RCBTB1 GOLT1A RTN2 TWSG1 RAP2A TSLIG2 MTUS2 TMOD1 SNAI2 CD47 NPTXR EPAS1
PHKG2 OTULINL KCNH3 CRLF1 STON2 WDR19 STRADB CCN2 MARCHF2 ARG2 INPP5F PLCG1 EIF4EBP2 DGAT1 CFAP43 GLI1 PLPPR2 MYORG MAP3K13 FA2H CCN3 CALHM4 PRAG1 MFSD12 MAP2K3
MICAL2 CCDC3 KIF3A PRR15 JPT1 STIMATE ZCCHC17 UBE2L6 MAN1A1 ATG101 MIPEP ING1 SECISBP2L TIMP3 PRKAR2B NDNF SEMA6A TM2D2 MAPK8IP1 ROPN1L VDR MLLT3 TARS3 RRM2B RHAG
ENPP1 DOCK4 ULBP3 ABCA5 SIRT4 SAR1A TOX2 PEX13 DMPK PSME1 NRBF2 ATF3 PSMB8 DCAF11 SNAP23 IRF6 ANAPC2 TSPAN9 INTS8 MSANTD3-TMEFF1 CRYM VDAC2 KHK MRTFA RHOT1
APEH CPEB4 SLC25A23 RHOU LANCL1 LTA4H NBPF3 MMD TMEM50A FAM43A WDR47 RNF128 ECE1 EPN2 PAG1 TAB3 ENTPD2 CCDC148 ZYG11B NECTIN2 ST3GAL5 DPM1 PGM2L1 IGSF3 ALDH4A1
GADD45B TTYH1 OAT ADARB1 CCDC126 GJA3 SLC25A44 NAP1L5 LFNG PHOSPHO1 SEMA4G ELL2 PGK1 DNAI4 CTSV SPRTN CXCR4 CETN2 KCNN4 SPATA2L PXK MINDY3 CASTOR2 CEMIP2 HSD17B7
SWI5 HS1BP3 CHEK2 PAPSS2 YIPF1 NAGA SLC30A9 ACBD7 UBL4A RNF5 PITPNA PLEKHO2 TMEM65 TNS4 CA2 SETD3 MTURN EFR3B RAB37 TUFT1 WIPI2 MIA3 EGFL7 SLC2A8 TTC9
NDRG4 TUBB3 VASN UNC119 SLC68A1 CAMK1D LRRC49 TCP11L2 IFT25 PDPK1 STYX SRGN RNF182 ABTB3 HDAC11 PREX1 GTF2B FGFR3 RALA BUD31 SCD5 NCAM1 MOSPD3 EPHB2 CDK5
ETV5 USP20 PIGF KIF26A RNF138 ZNF367 ATP6AP2 RRAGD SH2B3 COL5A3 ERGIC1 MAPKBP1 HPCAL4 FAM222A EXT1 CLDN1 SFR1 C4orf33 CNTNAP2 NRAS KIF3C PABIR2 CALR CERK EPHB3
SCN4B ILRUN TJP3 TTBK2 SLC31A1 CBX2 LTB4R CLSTN3 ATRN C2CD2L PCTP PPP1R14C RANBP6 PPP1R21 LACTB GRHL1 GDPD1 LAPTM4A PPP1R13B DPYD KLHL7 PKIG VTA1 PLD2 EIF2B2
PDLIM3 LGMN PROC WNT7B SCRN3 RSU1 ARL4D SPAM1 EPS8 NRP1 ASCC2 KIF20B MAPKAPK2 CALCOCO1 HSPA5 STIM1 MAD2L2 H1-0 ELOVL5 PRKCZ OSBPL6 FYN APAF1 MAML3 GRAMD1A
DYNLL2 COBL ABCG2 DNAL4 SLC35A2 KALRN TRIM15 USP2 PLXNA3 TP53INP1 RMND1 KIFAP3 ACSL3 RIMS3 TMEM107 REEP6 SLC36A1 STAT1 SMAP2 RASGRP2 ATP6V1C1 HYCC1 CALM2 MOSPD1 CIMAP3
CSRNP2 CARMIL1 DTX4 C2orf78 TC2N CMTM6 RIPK4 PTTG1IP BCAS3 ABTB2 ST3GAL1 HEBP1 JARID2 IFT88 GNAL STAT4 DDAH2 PLEKHA7 TRIM62 P2RY2 VAMP1 A4GALT DOP1B SDHA ATP6V0D1
ZNF623 PDZD7 HCN2 TM7SF2 SERPINE2 GYS1 ALG11 C9orf78 FAM8A1 SIPA1L2 SLC2A6 SMIM10L2B DNAL1 RALGPS2 FMN1 PITHD1 KIAA1958 ARHGEF3 MARCKSL1 PMEPA1 SH3GL3 CTNNBIP1 MARK4 RAB3D TRIM2
AIF1L CTTNBP2NL ARL13B ORMDL3 SPIRE2 MTRES1 ATP1B3 SIPA1 PDK4 CAMLG FBXO16 C1orf21 FAM220A NME7 ACOT7 PRKCA MEF2C PGF SIRAL1 CSRNP1 JAML CDIPT PPL RMC1 SASH1
TENT5B PLEKHM1 NOP9 PLS1 PPARD MPC2 ST6GALNAC3 FHIP1B DUSP18 ZC2HC1A DNM3 SEPHS2 SCAI HIBCH FHIP1A SH2D3C ITGA2 TNFAIP8 ADPRM SLC2A13 WASF1 CHRM4 STC1 RNF180 SLC4A8
ENPP5 CIRSR H1-10 ERP44 MYZAP FAM91A1 EXT2 LPCAT2 DENND2C NEO1 INSIG1 TTLL6 SLC60A2 ENDOD1 CBY1 EPB41L5 TPM1 SEPTIN3 MKRN2 TCAF2 RNF122 STK4 ANKRD6 NECAP2 JAK1
CACHD1 PMAIP1 GPATCH11 GPR155 FAM174A L2HGDH AGPAT1 ACVR1C MAPT KSR1 COG5 TGFBR3 HLA-E IDI1 NATD1 HDAC5 ACBD3 CHRNA5 SCGB1D1 ZC3H10 CD82 ACADSB CDKN2D DGCR2 PLPP1
BRD3OS ANXA5 DLGAP4 ZNF548 FUCA1 WASHC5 CAMTA1 HEATR5A DUSP10 DCTN3 DLX4 GPS2 ABCD3 RAB26 FAM107B SMIM14 WRAP53 SLC31A2 RASSF8 UGP2 PIK3AP1 FMNL3 LRWD1 ABHD2 TRAFD1
KLHL26 SATB1 SCML1 PNPLA8 XPR1 EMC2 SLFN5 CITED4 SLC7A8 CCDC88A HPS3 NPRL2 PREB RAP1GAP GLDC SPEF2 WDR25 TIPE1 CYBC1 ACOX2 RADX NUCB2 CGRRF1 KLHL28 INTS5
PRXL2B SYNPO2 STAU2 KDM4B TBC1D8 ITGA5 TNFRSF19 EFNB1 AGFG2 CLMN STK17A RAB13 PRPH2 CLIP2 SAP130 SCAP SNN SNAP29 DHX16 METAP2 MED12L INPP5K IDH3A SNAI1 NECTIN3
GRTP1 TINCR TPRN ZER1 CGN CSRP1 SAMHD1 RNF103 RNF19A KCTD17 BMP8A NBEAL1 DOK7 SLC26A6 GPR137B GNAZ RAB30 GRAMD2B TBC1D2 PPP4R4 ACHE TFAP2C APLP2 GABARAPL2 KLHDC8B
TPMT PI4K2A FNBP1L SERPINI1 CDK18 TMEM14A CCDC110 PCDH1 THRA PRRG2 PRPF18 LINS1 SUFU ESAM WASHC4 BTG1 ITPK1 TBCCD1 GSKIP GPRC5B COX7A2L ARID5A ETNK2 ALDH6A1 CPM
CRYBG2 LTB4R2 ARL3 KDM5B VSIG2 SLITRK6 ZFYVE1 TPI1 TAC4 SRP54 TSPYL2 PCYT2 GLRX CHMP5 HEG1 EEIG2 NGFR DAPK3 DCAF10 SAPCD2 PKP2 LRRC1 SH3PXD2A CTNS RAB3A
PALLD CSKMT GMCL1 CDC14A TRAK2 FBXO48 ATP7A SDCBP SCN9A ANKRD42 OAF BCL10 GMPR QSOX1 AAMDC UNC5B ZNF557 HID1 ACTG1 FAM117A EPPK1 ARMC1 FNBP1 PAIP2B LAMP2
SH3PXD2B DCPH1 PDK2 TPST2 SUPT4H1 PRIM2 ZNF324 KIF12 GPN3 PAPSS1 FZR1 ENO2 PTGES CYP4F22 CALCOCO2 RAC2 ARL4A FIG4 GNG7 TBC1D16 SUN1 SPAG9 MERTK ASAP3 PIAS1
SLC46A3 SEMA3C ARL4C HSDL1 GAREM1 HDGFL2 ASB6 DLL4 DIPK1A HSDL2 MAP1LC3B MBOAT2 CLIC4 UBXN1 SKAP2 MPND ZSCAN21 UBTD1 MATCAP1 GPR160 NUP62CL GPSM2 LGR4 EXOC6B MYBL1
AMDHD1 NDFIP2 INPP5J NEURL1B TANC2 IL1RAP INPP5A LMBR1 FAM171A2 RNF185 DPF3 ESPN FLNA MAGED4 KLHDC10 SGSM1 GM2A CDKL5 DPYSL2 KBTBD3 ABCB1 HOMEZ RNF41 STX7 HLTF
LPCAT3 ATOSA CEP131 GPRIN1 AQP3 PIK3C2B SLC38A1 GLIPR2 ZSWIM6 CYRIA PLA2G4A FZD4 BMP8B ITM2C POLG2 CYP2U1 CD24 HMGN3 SCOC SAP30L TMEM169 USH1C JAG1 TLCD4 RAB5B
PTPN1 ACAP1 UNC79 MATCAP2 SYT1 MLF1 NSMCE2 WDCP FBXO32 UBE4A MAP3K3 TSNAX ZNF138 ABTB1 PDE2A STARD5 MSX2 COG2 STK17B MGAT4A MICB SLC38A12 EPHB6 BMP2K PLCD3
PMP22 ILK TSPAN15 RGS9BP ZNF488 RTF1 EIF2AK3 KREMEN1 PELI3 OSCP1 SDF2 STAT3 MORC4 CDKN3 SNX30 SCPEP1 SLC38A3 GRB14 KIF5A CD46 TBCC TRIM23 TIPARP PEX16 EPHA4
SLC39A2 ERG28 MCOLN1 BDNF PINK1 TMC6 TDRKH RALGPS1 C1GALT1 ZSCAN2 YKT6 ATP2A3 SNTA1 TENT5A PARM1 EVI5L SERAC1 ZNF45 INPP4A MTM1 TMEM175 SLC30A1 MIMS2 EHD4 GRK5
GDPD5 DOK4 CACNA1G SESN3 RNMT SLC25A10 SORBS1 PCYOX1L PTK2B PLCD1 ULK4 CORO2A SSBP3 LIPE MEOX1 ELOVL3 SMARCD2 SLC35D4 KLC3 TUBA1A PPP1R2 TNNI3 TMCC3 ATP13A2 FBXO44
TBPL1 SPNS2 SPATA7 IDH1 FBXO42 ACSS2 ADD3 KATNB1 TRIM36 KDM1B GGCX CAPN5 PACSIN2 SGTB ARL6IP1 FRAT2 AP2A1 PCCA NMT2 SAMTOR CDON ERO1B NCMAP RAB33B DNAJB11
TPRG1L CARHSP1 JAKMIP2 TMED2 ZBTB46 CALM1 SGPP2 PITX3 IL17RD ABHD17A TES RBM20 HES6 NRARP NOCT HACE1 NXF1 JUP NR6A1 MAP3K7 SH3RF2 ID2 MTRF1L WIPI1 ZMYM6
NPTN KIAA0930 PCYOX1 IFNAR2 RAP1A UNC45A TMEM63C EFNA3 HBA2 TMEM229B NDRG1 STEEP1 TSPAN33 PNPLA2 KIF13B SIRT2 FOXO4 GTPBP1 GREB1L HS6ST1 UBE2F MPP2 PIP4K2C SLIT2 CCDC28A
SOX13 FERMT2 FOXN3 ZNF260 CCNG2 CRY1 KHDRBS3 TSEN54 MT1X ACSF2 ZDHHC3 NOVA2 UST DUSP12 MAP2K1 GDF11 HCFC2 RNFT1 GCC1 MRAS HPCAL1 DHTKD1 RCAN2 CYTH1 SMARCA2
RAB5C VSNL1 HDAC3 CBX4 PTPRU MRPS31 SLC25A20 CADM4 ZMIZ2 LYPD3 STXBP1 SCN1B HYCC2 LRRC20 BLZF1 ANKRD13A BCL6 CECR2 DNAJC6 RAPGEF2 PLCB3 SORT1 MIGA2 CREG1 MYH10
OTUD1 LMBR1L NR4A3 TEX9 ISG15 RALY CASK GIT1 HELQ TBC1D23 COLEC12 PRCP SYT7 ZFYVE28 PHETA1 PSKH1 FBH1 NKX6-1 RTN3 NRGN CAB39 NBEA BLVRA IMPA2 DAG1
OAZ2 GDE1 RNASET2 BAMBI TRIM9 STK32C SUOX ZC4H2 ATP6V1E1 YPEL2 USB1 CDC37 LRIG1 OS9 SEC14L2 MTMR14 PLEKHH2 GOLGA6C FAM229B PRDX2 RGS2 RAET1G REPS2 MPV17L2 PDK3
SUMO1 NKX3-1 CLBA1 VPS26B PPP1R12C GRAMD1C ARHGAP26 LRRC28 CORO1C WDR91 ITPRIP NKD2 SNX1 CBX7 HEY1 PRSS23 ABHD6 PELI1 MCAM BAIAP3 LCA5 DNAJC5 SLC16A10 DDIT4L MEIS3
CABLES2 AHCYL2 ARMH4 ATP6V1B2 ARFIP1 ALAD B3GNT2 OPTN EHD1 ZCCHC12 TINAGL1 BRMS1L MARCHF3 BCAS4 PCSK7 NFATC2 CSRP2 TMEM139 GABRQ TMEM151A EIF5A2 AP1B1 WFS1 CYSRT1 ERC2
PMEL CASZ1 SLC9A1 EPHA1 APBB1 ZKSCAN5 EFNB2 AMDHD2 PJA2 P3H1 FKBP7 SEMA3F VCL LUZP1 RELCH DIXDC1 NOSIP IFT52 FGFBP3 EIF4E3 PBXIP1 FAM120B VPS39 ZNF385A DNAJB1
CITED2 IFT57 CXADR AKTIP ULBP2 LYST SLC6A17 CDC42EP3 DAAM1 CYLD SLC25A4 UROD CRAT ELMO2 SLC9A7 CKB TBC1D7 MTSS1 RIDA SAXO6 PCSK5 LIFR CRISPLD2 DEPTOR OASL
TMEM184C SEC22A RIC1 RNF20 UBB MXI1 ACO1 NPHP1 TMEM63B HIP1R WDR44 MEGF9 SLC2A14 PDE5A TMCC2 ABAT GRHL3 FARP2 IGSF8 PLEKHB2 MVK DNAJC1 PRSS12 FOXO6 POGLUT2
MNAT1 KCNMB4 ROGDI TMEM184B GOLGA7 ABCB9 ADRA1B TIMP2 ADAM15 TMEM8B CSGALNACT2 SARAF EXOC8 VWA5B2 RFLNB CAP1 TRIM3 EPB41L1 SHFL OR51B4 PAQR4 PEDS1 SLC30A4 ROBO1 FCHSD1
CDC20B CDKN1C IQGAP2 OSTM1 AMOT SULF2 VAT1 GNS ASMTL SBF1 RNF31 WDTC1 EDA NKIRAS2 CYTH3 SH3GLB2 BNIP3L CORO1A IDS ASB8 RFX3 RBBP5 MAOA SEC11C VIPR1
RAB11FIP4 ATG2A RALGAPA2 ZNF277 RNF11 GFM2 HEYL LOXL2 RNF24 SGK1 HELZ2 C6orf89 ANO10 TSPAN13 MCUB FBXO3 RUNDC3A SMPD1 TSEN34 GJB2 CFAP119 ARHGEF18 PRADC1 SERINC1 CDKN2B
PMM1 CCDC85C PELI2 STX12 PAQR3 PACC1 FBXO33 VMP1 SYTL2 KCNS3 SIMC1 ERC1 RAB31 CBFA2T2 GET1 GXYLT2 EEFSEC TUBB2A NUCB1 TMEM86A NEDD4L GFOD1 PEG10 SUSD3 HLA-A
CCND3 ADGRA2 TRPM5 TMEM41B ERICH2 CEND1 RASSF4 GCA SLCO3A1 MINPP1 MAPRE2 PBX1 ACTR6 ARMC9 GCDH ITPR2 EXOC1 OSER1 SYAP1 DPYSL5 ORC4 HPSE RIC8B AFAP1 ZNF554
ETHE1 LCMT1 HIBADH TANC1 CCDC184 COTL1 PKIA SPATA6 FN1 TMEM38A ABLIM3 SNRK ACAA1 TMOD2 GMNN CCDC68 CYFIP2 FSCN1 DCST2 PIWIL2 ESS2 CSDC2 RASD2 ARK2N STRBP
GALK2 FAM89B VPS33B MYO1E TOR1B TXNDC16 GLYAT RTL5 SYNGR3 APMAP DACT3 HARBI1 SSBP2 SYNGR1 SLC38A9 CPT2 CCS GPC4 CACNG7 FRG1 WDR83 METAP1 RCAN1 RAB3IP ELOF1
ARRB2 PKN1 HES2 KCTD5 TOM1L2 ENPP2 SRGAP2 PIGH AGTPBP1 MICU1 BCL2L11 PJA1 ADIPOR1 PLCXD2 NPC2 DYRK3 SCAMP5 HADHB PGM2 HSPA12A CA12 ARHGAP9 SERPINB9 TMEM25 ELP4
BMERB1 MAN2B2 MOB3B SYBU TSPYL1 MSRB1 IER5 PDE6D YPEL5 NFKB2 TRIM24 HSP90AA1 NHERF1 ANKS6 KRT8 GKAP1 SLC6A8 PRKCD ACTR10 ACD ANKRD35 MMUT CFH ATP7B CRTAC1
TXNDC12 CLEC16A KLHL24 ATG4C GLCE RAB11FIP5 ATP1A3 TESK2 CCNYL1 SEPTIN4 KAT2B FZD9 COL4A4

Down-regulated or lower (1514):
YARS2, PCYT1A, TMEM79, PSMA1, DAZAP2, TFPI, WTAP, FBXL19, TMEM268, EXOSC2, METAP1D, TBX18, ADGRG6, RCC2, HMBS, MAPK12, ADGRA3, COPZ1, PRDM11, MRRF, MRPL19, MDFIC, TIA1, SYNCRIP, UBE3A,
B3GALNT1, STAMBPL1, MYO5C, MRPS15, ATIC, GTF2H3, PSMC4, KITLG, TMEM165, YBX3, TOE1, NIPAL2, HDHD5, ARID1A, CHURC1-FNTB, MRPS18B, SF1, SRRM1, PQBP1, SNW1, MYO19, MORF4L1, GDNF, BID, MRPS2,
CDC42EP1, ZDHHC4, CSNK1D, IFRD2, B4GALT3, PUS1, SAFB, GJB3, ZXDB, USP4, YY1, ST8SIA6, PRC1, ST20-MTHFS, CNOT2, HDAC7, RBMX, DNAJB9, TMEM222, ZC3H4, THTPA, DPP3, VPS52, YRDC, ZBED1,
FHIP2A, PLK1, ZMYND8, HNRNPA0, UTP18, SPATS2, PELP1, GPN1, RPL7L1, SPPL2A, KCTD14, SLC5A6, EREG, TAF1A, KCNK3, HCFC1, WDR6, TRIP13, THUMPD2, FNDC3A, GOLPH3, PELO, BAZ1B, NSUN4, XPOT,
RAB3GAP1, HNRNPH2, PPIL3, TMEM87A, EMB, NUP42, POLRMT, RHNO1, TAF1D, TFAP2E, SLC7A5, CUEDC1, NT5C, PDCD6IP, PPP1R8, FUNDC1, MTMR1, COQ7, CSNK2A2, DOCK1, ATF5, NAGPA, CBX6, MTA1, UBA2,
C11orf58, BFAR, USP5, SARS2, TRIM41, TOMM40, ZCCHC2, GNB1, KCNN4, NSFL1C, CRLS1, GAR1, NUP35, ENTR1, TENT4A, BAG2, MLLT6, BCL2L1, CCT6A, GTF2I, SENP3, TRA2B, EI24, RRP36, CTHRC1,
DPF2, LETM1, SP100, KLHL42, PCGF2, PRKACB, THAP4, KEAP1, MAPRE1, SLC25A24, PIGU, TIRAP, PHLDA3, C19orf12, MCM3, ACBD5, GFER, SMIM7, GTF2IRD1, FERMT1, CDK13, MCM5, IRF9, SZRD1, CEBPD,
TIMM22, RREB1, TXNRD1, GTF3C6, CDC123, DHX15, MGME1, THG1L, ZPR1, CYP20A1, PRR7, NOP14, F12, CCDC137, KPNB1, EMG1, RABEP2, CUL5, CCDC22, NUCKS1, LAMA2, TRAF3IP2, KLF3, TACC2, TRIB3,
RANBP3, EEF1A2, ABCF1, SUV39H1, UBE2D4, TXN2, KLK6, PRDM4, RGS20, VPS36, EIPR1, TMPO, MYO1E, SRPRA, YJU2, MTMR2, MRPS30, RERE, STK11IP, ZBTB7A, RINL, TMEM51, GTF2H1, UNC50, PLP2,
NCLN, EVA1C, PDCL3, DDX6, ZNF282, TXNL1, GTPBP6, RDH11, ADCK1, ZC3H12C, HNRNPR, WDR5, SNUPN, GULP1, FKRP, STOML2, SRRM2, RXYLT1, TMEM117, UCK2, WDR43, TVP23B, HSF1, BOD1, DYRK1A,
CAV1, NONO, MYOF, CHCHD4, TMEM39B, TMEM9B, MSANTD3, PRMT3, ELAC2, DNAJC7, MRPS5, TOR1A, ECSIT, TM9SF1, PSMC3, CLPTM1L, POLDIP2, MCM9, ARTN, NAA25, TFG, UNKL, NLN, PRMT2, POPDC3,
ARFGAP2, METTL1, RRS1, OVCA2, PBDC1, ALPK2, AEN, RYK, PFDN2, GINS3, ING5, ARMCX5, CLIP4, FAM169A, SRMS, MAFG, CEP20, ZNF532, THOC6, WNT10B, CCT5, TGOLN2, UBE2D3, CC2D1B, DCTN2,
HIPK3, KCTD1, FAM171A1, HOXA10, ANKRD40, ZNF710, BCAR1, CKAP4, PRRC2B, RIOK1, ARF1, WDR36, MIER2, CLPB, SLC29A1, ATXN7, MTO1, TXNDC15, SEPTIN9, ATXN10, LMNB2, COPS7A, RGS19, NDC1, RBX1,
FOXC1, BCL2L13, TMEM170A, NMT1, CTBP2, PA2G4, ZC3H11A, PRMT1, ADCY8, TOMM6, MPDU1, ALG1, ABHD4, DARS1, CFAP97, TMEM216, ATAD1, KCTD20, SIRPA, HS6ST2, GTF3A, NCS1, TM9SF4, GOLGA1, UTP11,
TUBB, MRPL58, SLC10A7, IL1R1, TFDP1, TEN1, LAMTOR1, RNASE3, UBE2C, BNIP1, SMG9, NMI, NME6, ZC3H15, PPP4R3A, PEX14, CENPN, DTX3L, NSD2, CRLF3, DOLPP1, HDGF, CDV3, PXDC1, ZMPSTE24,
PGAP4, IBTK, PRKAR1B, LRIG3, FBXO30, UBTF, NUP153, PLOD3, RNPS1, FPGS, PHB2, YDJC, CIAPIN1, BRIX1, REPIN1, CLDND1, UPF1, NAT10, ZCCHC10, URGCP, JPT2, LMNB1, ITFG2, CARD8, CNBP,
HMGB2, RTCA, EHBP1, PSMC5, TBK1, MRPL12, ORMDL1, MTA2, ADAT2, NSUN3, DCTD, LGALS8, MDC1, SPOP, AKT1S1, VDAC1, SETD1B, ASPSCR1, PGAM5, SMAGP, NCDN, STT3A, SLC25A37, DNAJC2, EPC2,
DOHH, ZNF764, TSR1, NGRN, E2F4, PPP3R1, GSR, PSMD3, ARHGEF2, CLINT1, PATZ1, CTDNEP1, RRP12, PFN2, TRIP6, SRPRB, COA6, ZBTB7B, SENP6, TLX3, TGIF1, EHF, PHTF1, NOB1, TIMM13,
DNAJB14, DCTN4, PSMC6, GEMIN4, CNOT7, MAK16, RNF138, MSRA, AEBP2, TRIM27, CMTM7, XPO4, RPS19BP1, PPP4R1, PCBP1, ZBTB2, SAV1, LSM14A, DCBLD2, DNAAF5, NELFCD, ADORA2B, OTUD4, EXOSC8, ZNF395,
PSMD12, PCGF6, GPATCH3, COA7, PABPC1, SETD7, PKP3, ARMC5, DRC8, DMAC2, NDST1, ELP5, TLNRD1, CLN6, NPRL3, PTGES3, STAG2, EPN3, FAM217B, TMED1, XPO1, PPP1R1C, CLIP1, MAZ, SF3B3,
DKC1, MALL, FANCL, HDDC2, FUCA2, DLG5, WDR4, SPAG7, MCMBP, SLC35F2, CYP4F11, MRPL15, ADAP1, XPO7, GRWD1, RIPK1, RABGGTA, DUSP3, IER3, RPL6, ACTRT3, CAV2, WDR77, USP40, LARP1,
SNRNP40, CPSF7, NUP62, SPRY4, EIF3D, USP3, DFFB, PPP5C, SMIM15, MSL1, NIP7, KDM2B, PRNP, SLC1A3, TBL2, DCAF1, TESMIN, ANO1, LRRFIP1, CCDC32, ZNF655, COPS3, RCC1, DHX30, DYNC2I2,
BLMH, ADGRF1, SRSF7, CSNK1A1, CCDC86, CD320, PUDP, SYTL3, POM121C, SMYD5, PARVA, ASB1, AK4, TFB2M, RSL1D1, CDK2AP1, ENO1, MMACHC, NUDT15, CCNA2, SRSF6, TOP1MT, TARS1, MLST8, PLPP2,
CYP24A1, MOGS, ABCB6, B4GALT2, TLK1, UBE2R2, SMG5, UBE2Z, NCOA6, HMG20A, FBRS, SF3A2, MARVELD2, ZNF407, NAT8, KRT23, MAPK1IP1L, MALT1, SNX9, SGCB, KANSL1, TYW3, AKAP1, MFHAS1, TNFRSF10A,
TYMS, CNDP2, RNF14, TRPM2, CRKL, INO80, RBM10, TIMCC, ZNF746, VAPA, CASP8, VBP1, PTPN9, AKAP8, LSM12, VPS51, HSPA9, GPBP1L1, OGFOD3, IBA57, HNRNPK, UTP25, NFKB1, PDAP1, ATG12,
ZZZ3, MAP3K20, GLOD4, CDC42SE1, SQSTM1, POLR2M, PTPRA, PDCD2L, SYMPK, PCIF1, IL27RA, POLE4, CHST14, ARMC6, YARS1, ALDH1A3, ALDH3B1, MRPL41, TOR3A, NSMAF, HRNR, DGCR8, ZNHIT2, PRELID3B, HIRIP3,
AKT2, ITGB1BP1, GNG11, CCNP, HSPA13, MIX23, CUL7, POLR1H, KCNH8, TRAF3, MPZL2, DIMT1, HOXB8, ELP3, NPIPB3, SEMA4C, TIAL1, TXNDC5, MSN, INPP5E, MRGBP, PGGT1B, RXRA, RNF220, TAF9B,
HAUS8, CTDSPL, COLGALT1, RBM23, MOGAT1, SLC19A1, SF3B4, TRIM65, RRP15, RAB35, PUM3, ABCE1, PLAUR, TOMM40L, ATE1, PIGW, ADPRHL1, PIM3, PTPMT1, ATXN2L, TCF25, ALG3, ZNF786, TMEM101, FLII,
QRSL1, TGFBRAP1, GRPEL2, SMARCB1, E2F5, PSMD11, ANXA7, ABCC2, TCERG1, DDX56, TOMM22, RNASEH1, USP36, FOXA3, DYNC1LI1, ATP2A2, TRMU, SDR42E1, EIF3G, MAIP1, RPRD1B, SINHCAF, RCN1, LIF, TRUB1,
IMPACT, WDR82, ARAF, PSMA4, HNRNPF, ANAPC7, POLGARF, BCLAF1, NOL12, CDK4, PSMG3, TBC1D9B, ETNK1, TBC1D30, MGAT4B, BABAM1, RNF7, NR1D2, ZNF219, EIF5AL1, GTF3C2, MCPH1, DEK, KCTD15, ACIN1,
POM121, KRT15, EXOSC3, TET3, NACC2, CMTM3, CNOT3, USP32, HECTD1, UBE2M, HUS1, FBXL3, PM20D2, TM9SF3, TUBB6, TOPORS, HTATIP2, MAP4K4, ERLIN1, INTS10, NUP37, PHF11, SLC27A4, TLK2, PYCR1,
MYBBP1A, INTS14, IDE, SLC25A13, SACK1B, MESD, RAVER1, ZNF484, MTHFD1L, TACR1, BUB1B, CDKN1B, GRHL2, WDR72, SLC71A1, ZNF33A, ZNF639, GSPT1, ANKEF1, PMF1-BGLAP, TET2, DNAJB12, DBNDD2, CAMKK1, ARID1B,
KDM2A, TRMT11, GCLM, METTL5, YAP1, LAD1, GTPBP8, WEE1, ZFAND1, XPO6, QTRT2, CAPRIN1, MRPS7, LRRC41, MAGOHB, SNX12, PTPN23, ZNF146, TNRC18, CYREN, RAD51D, YWHAH, SERPINH1, STIP1, FAM20B,
SIM2, SCAMP4, TFAP4, POLR1G, CFLAR, UTP20, CHCHD10, DENND11, ZBTB1, MRPL3, NTSR1, PIGO, CCNB1, URI1, IMP4, SOCS6, KIRREL1, PFDN4, TACO1, SPINDOC, LUC7L2, PAGR1, STRN4, SEPHS1, VEZT,
DUSP12, DSC3, DENND2D, PRCC, NAA20, DIAPH1, RPE, NUP54, DPH7, TMX2, ARRDC2, HSPB8, CALHM2, SLC12A8, QSER1, B4GALNT1, FBXW4, DPEP3, IKZF4, TNFRSF12A, ATF7, PVR, PARP4, MED24, TIMM44,
ELF4, NACC1, SHLD2, ZCCHC3, MLLT10, MICALL1, HNRNPD, MCM7, ZC3H7B, HOXB7, CAPZA1, QDPR, WIZ, MEST, ALG14, ZC3HC1, POGLUT3, VPS35L, ATXN7L3, ZNF644, KBTBD2, TMEM43, RCHY1, ZC3H18, LANCL2,
FBXO6, SLTM, KAT6B, ITGB5, TXLNA, GOSR1, TMEM68, U2AF1, PCBD1, SASS6, STK11, CCDC12, PABPN1, ISCA1, SEH1L, PHF23, RABGGTB, PPIL1, ANKRD39, VCP, MTX1, METTL16, TAF1, SNX5, KIAA1217,
RAI1, PCGF1, TJP2, CPNE2, SATB2, CRTC3, DDA1, RPRD2, BRF2, PDE4B, XRCC4, AHSA1, GABARAPL1, PPP1R14B, PDCD2, ZNF784, ITPKC, RAP1GAP2, BCS1L, SLC7A11, CHRAC1, E2F6, NRDE2, ITPRIPL1, BRPF3,
FBXO22, TCF7L2, ZNF689, SIAH1, SOX18, CSE1L, CTSC, TMEM94, KCNK5, SH3GL1, NCBP3, FAM241B, PAFAH1B1, SMIM3, MLH3, PPP2R2A, PTPN2, ZNF142, PLAA, MMADHC, PSMD4, ARMC7, NOL11, TRIM16, NDUFS2,
POLR3E, ZFP91, UHRF1, IFNGR2, LRFN4, MRPL49, RNASEH2B, AVEN, SRSF1, NFE2L2, CRCP, PRRC2A, ZMYND11, THADA, WSB2, LRP3, L3MBTL2, GALP, MLXIPL, POLE3, ZMYM3, LZTS2, BEND3, ERMARD, TMED5,
KMT5B, WDR33, EPHX4, RBM34, MTIF2, HSBP1L1, CLPP, THUMPD3, EPDR1, MRPL9, PGAM4, CERS2, SUMO2, WDR18, MRPS35, GPAT3, HMGA2, BTBD1, UNG, BPTF, FASTKD2, GART, BYSL, KHSRP, DPP9,
ABHD17C, TRIOBP, ELFN2, MKX, ITPRIPL2, LONRF2, LTBR, FOXM1, ANAPC13, NCSTN, UBXN4, DCP1A, EWSR1, IMPDH1, MPZ, HOXA9, ZNF280D, CLUH, CPNE8, HIPK2, PHF2, TTC27, KCMF1, CCND1, UFC1,
ZC3H7A, MDFI, ETF1, SREK1, RIOX2, RFX1, CHTOP, FAM3C, SNRNP70, BAG3, RMI1, RFFL, RPS6KA4, LETM2, ERGIC2, CCDC59, NT5E, CDCA7, CTDSP1, KANSL2, SET, CARNMT1, ZNF33B, IRX4, ZFP64,
HOXB6, BRD1, E2F3, ABCF2, ADI1, HECW1, TCOF1, MPHOSPH6, AP5S1, TRMT10A, MYG1, ITGBL1, DIP2C, RAB8A, NOC3L, MRPL42, RABL6, SPCS2, DOT1L, TM4SF19, SLC37A1, TWNK, IGF2BP3, TLE5, DELE1,
ERVMER34-1, TMEM39A, FLVCR1, HMGXB4, EED, THAP3, RABEPK, TMEM201, TRIM44, SLC7A1, GRK2, CENPV, TRIM7, PCDHB16, CCT4, HNRNPUL1, VAV1, EOGT, LARS2, CDK10, MAP2K7, TRIM8, DEAF1, EIF3J, STK39,
HMGN4, MAPK13, DDX47, FADD, RAD23A, MTHFSD, STRN3, SECISBP2, EARS2, UBAP2L, MLKL, BUD13, MDM2, PSMB7, EVPL, PCGF3, RAB1B, SUV39H2, RPN1, TATDN2, PES1, EIF4A1, SFXN4, B4GALT5, ZNF114,
MAPKAPK3, TAF4, ZBED3, CHST3, ASXL1, USP22, TLR6, KAT2A, NCKAP1, OSMR, MRTO4, UBE2E3, SCFD2, DDRGK1, EIF3E, CCDC174, ADNP, TIMM21, PITX1, TRIM47, SLC38A1, NFIX, SMIM10L1, ACTN4, SMOX,
POLDIP3, PHLDB2, PSMB2, RANGAP1, ITPKB, DUS3L, CCDC90B, DNAJC5, AIMP1, ECPAS, UMPS, FUBP1, PKN2, HNRNPL, PKN3, DCPS, POLR3H, CPSF2, SH3BP4, ILF3, GSE1, UBIAD1, PIR, ATXN7L2, SMAD1,
ARB2A, ITPRID2, SBNO2, ATL3, AURKA, ACTR3, MTUS1, HNRNPU, RCC1L, RBM17, JADE2, DIDO1, APH1A, NACA, SCARA3, ZCCHC8, PBX2, NELFA, DARS2, EIF4E, RPIA, RPUSD4, SLC9B2, METTL8, SLC20A1,
TAPBP, DHRS3, SFXN5, TARBP2, WNT3, KAT5, ATAD3B, ARID2, S100A2, PSMD14, XBP1, CAPN2, PEF1, PITPNB, NAA35, SH3TC2, LDLRAD3, CSNK1E, HPS1, NFKBIA, IVNS1ABP, DNAJC11, PCDH7, PNN, PTBP1,
VRK2, DHX34, FIZ1, DTYMK, SENP1, PARP14, USP13, SMURF2, MED16, PAIP1, SMARCAD1, TMA16, SRSF8, TM4SF18, RBM8A, CASD1, FAIM, SMIM11, CUL4A, LPAR2, EIF4G1, ARPP19, ZFX, RAD23B, AIMP2,
DCTN6, RBM39, XIAP, DERL1, PRXL2C, NOP16, PPP1R18, POGK, EIF5, SMARCD1, SLC25A6, PUF60, BCAR3, CKS1B, ADPGK, TUBGCP3, PAK1IP1, LRSAM1, BTN3A3, SHISA5, NDUFA6, CRACR2A, WDR13, MCRS1, UBL4A,
COIL, NHSL3, TPD52L2, NR2F1, PSMD7, DGKG, CBX3, LRP12, CNN2, C5orf24, BICRAL, UQCC1, TRUB2, ZNF777, NR1D1, AIFM2, TRMT61A, SACK1H, UBAC2, KIF22, UGDH, UBQLN2, PRELID3A, TMEM109, SLC36A4,
MAU2, EPC1, NUP85, MACROH2A2, ZNF692, RAN, DDX18, C8orf33, NUP50, NUBP2, PLAGL2, QRICH1, BTBD6, SLC3A2, WDR73, RPTOR, EIF6, SMAD3, TTLL12, NFYC, PRMT5, U2AF2, UBQLN1, CUTC, NTMT1,
SORBS3, PRR12, UBXN8, RAB43, TRMT2B, CTPS1, SCRN1, PLAU, SEC61A1, LTAP1, SRCAP, ZNF335, KLF10, USP7, PWP1, BUB3, SETDB1, MAPK6, PTRH2, NLE1, SRP72, SH2D4A, CLIC1, TRIT1, CDKL1,
TSEN2, SLC38A2, SLC43A3, WDR74, ZBED5, SLC39A1, SERBP1, JKAMP, DAZAP1, TSSC4, TLCD3A, TFR2, PMEPA1, DDX27, ANXA3, RAP2C, SACK1G, DDX17, UBFD1, REEP3, GTF2F1, MRPS27, PUS7, ALYREF, TMEM167B,
SRC, PHF5A, ATG4D, RRP1B, DDR1, IPO7, JOSD1, IRAK1, FXN, OSGIN1, KRTCAP3, UNK, ANP32B, MRPS22, CCDC43, EIF2AK4, CREBBP, FANCC, ZFP36L2, EIF1, CCDC88B, NSD1, PPRC1, TMCO4, PSMC2,
CSK, ADSS2, MEPCE, PNISR, SMPD4, ZNF384, TANGO6, RAD21, NAXD, L3HYPDH, FBXO7, SLC16A14, MANBAL, MCIDAS, RARG, GABPB1, PPP2R1A, DNAJA1, DPH5, MRPL45, PPP2R2C, RBM33, TP53, TNFRSF1A, KANSL3,
PSMC1, MARVELD3, CARM1, FOSL1, UBE2J1, CAPN15, C1orf216, IPO5, UBQLN4, EIF4B, STEAP3, KNSTRN, SNAPC5, SMARCA4, CTBP1, CHCHD5, FAM120A, MARK1, ATN1, RIN3, SRSF4, DTD1, UBE2Q1, BCL9L, KIF5B,
SNRPD2, SMIM44, AGPAT5, RTKN, ST7L, PYCR2, CDC26, ARHGDIA, STC2, DPH2, IMMT, PPIL2, ARHGAP1, MAGEB1, PHF19, UNC13D, ANGEL2, LPAR1, TRIM13, USP21, KIF18B, MTA3, STK35, DDX54, WAC,
DHX37, PSMB5, ZNF787, CUL1, CCT3, PPAN-P2RY11, EIF2S2, DAXX, PYM1, INTS6, RPS10-NUDT3, NRG4, HOXA7, DHX35

Study: GSE57871
